Organism: Homo sapiens
Source: Harmonizome dataset Carcinogenome Chemical Perturbation Carcinogenicity Signatures
Set type: small molecule perturbation
Association: gene-small molecule perturbation associations by differential expression of gene following small molecule perturbation
Measurement: gene expression by L1000 assay

Increased expression (13):
- GNAI1 (G protein subunit alpha i1)
- STAP2 (signal transducing adaptor family member 2)
- EDEM1 (ER degradation enhancing alpha-mannosidase like protein 1)
- ITFG1 (integrin alpha FG-GAP repeat containing 1)
- FSD1 (fibronectin type III and SPRY domain containing 1)
- HBA1 (hemoglobin subunit alpha 1)
- HBB (hemoglobin subunit beta)
- INPP4B (inositol polyphosphate-4-phosphatase type II B)
- GARRE1 (granule associated Rac and RHOG effector 1)
- DCXR (dicarbonyl and L-xylulose reductase)
- DCUN1D4 (defective in cullin neddylation 1 domain containing 4)
- APBB2 (amyloid beta precursor protein binding family B member 2)
- BMP4 (bone morphogenetic protein 4)

Decreased expression (10):
COG7, CCNB1, SCYL3, PGAM4, KIF14, CYCS, ZNF652, RPP38, UQCR10, ABCC2

Gene set: CRCGN017_MCF10A.TP53.M_24H:E21
triphenylphosphine oxide 10.74 um perturbation at 24 h in MCF10A.TP53.M (Carcinogenome)
